Perturbed factor: SOX2 (DataSet_03_243)
Organism: Homo sapiens
Source: KnockTF
Method: differential expression after knockdown or knockout of a transcription factor or cofactor; direction is not given

Most changed genes, in the source's order (499):
SHISA3, DKK1, TMT1A, TM4SF18, SEMA6D, DNAJC15, EDIL3, ALPK2, HHLA1, SNAI2, EOMES, CDH6, SEMG1, GRHL3, WLS, PLXNA2, AK4, TRIM22, HAND1, LRAT, POSTN, LGI1, DUSP6, FST, NFE2L3,
TCP11L2, MAS1, FGF4, CDH1, LEF1, VSNL1, FEZ1, ZNF208, PRDM14, CFAP95, TMEM266, CADM2, CCDC141, ADM, CNMD, APLNR, SLCO5A1, ANGPT1, GAD1, PRTG, SFRP2, SEMA3C, CA11, GREM1, AHNAK,
UBD, LRRTM1, TIMP4, RGS5, ATP2B4, PNMA2, RHD, CDA, SAMD3, ARSL, GPR160, OR52A1, NTS, SESN3, SAMHD1, CALB1, LHFPL4, FOXO4, FABP3, TLR4, GPR141, SPARCL1, EYA1, MID1, BOC,
CER1, LGR5, SLIT2, SHC3, IQSEC2, MIXL1, BMP2, NRP1, RXRG, GMPR, MFAP4, ENTREP1, BHLHE41, NTF3, PIPOX, GRPR, ETV4, NR5A2, NANOG, TRIB2, PAMR1, DISP1, YPEL2, ST6GAL2, DSCAM,
VAMP8, NFATC2, LRRN1, KITLG, PKDCC, ZNF483, TFPI2, SPRY1, GYPB, SVEP1, AP1S2, GABRA3, GPRIN3, CRIPTO, EPHB3, MBNL3, FSHR, PDE1B, SLC22A3, VTRNA1-1, CITED2, ATP1B2, ARRDC3, PDE5A, ITPR2,
HESX1, HAS2, PRICKLE2, KEL, KRT19, CNTFR, NPFF, RYR2, PDZD4, EBF1, PIK3R3, SOX21, TNC, SYTL5, FGF12, DPPA3, ANO5, OR2A42, ETS1, MYH2, CDH11, OSBPL10, PKNOX2, SATB2, ZNF846,
PLCE1, OR2A7, LPAR6, RALGAPA1, TTYH2, MSX2, CNIH3, ANOS1, ELF4, HEG1, PDE6B, SSTR1, IRX3, ARHGEF5, RASL11B, ZNF398, SSBP2, DOK5, PDK2, HTR1D, TOX, TLN2, GUCY2C, NDRG2, TTN,
CDC42EP3, PCDH11X, EPHA1, NCAM1, GAS7, CYP26A1, SOCS2, THY1, ADGRD1, PTCH1, FXYD6, GOLGA6A, FGF16, CCKBR, MYL4, ARID5B, SLC46A3, ROR2, PRKD1, GABRG3, ARHGAP29, HLA-DPB2, DACT1, PHC1, GLIPR2,
ARHGAP31, SLIT3, TTC39B, STC2, CHI3L1, FGF19, GBX2, ARHGAP28, C5, STOX1, MYOCD, TGFB1, KLKB1, TMTC2, SLCO4A1, OR2A9P, FRZB, LRIG3, EBF2, SCG3, CST1, GDAP1L1, DLL3, ITGA2, PLA2G2A,
TUBB2A, CNN1, HAS3, SOCS1, KCNG3, FN1, GATA3, CACNA1G, CACNA2D4, COBL, DAB2, L1TD1, MED12, GCNA, OCIAD2, MALT1, QPCT, SLC29A4, CYP2E1, SEMA3E, NHSL3, RBM47, NLRP12, NYNRIN, SLC16A13,
SLFN5, SPP1, SERTAD4, POLR3G, SPSB4, KCND2, CDH13, CP, GRIK2, LBP, PDE4D, FGF13, CDH2, OPTC, MRS2, AIM2, DCAF8L2, ADCY2, PRODH, LIFR, ERRFI1, LRRC4B, CHST11, SEL1L3, TMEM63A,
COX7B, CHAC1, KCNIP1, IL17RD, VEPH1, IFITM2, MCC, MBNL2, PRUNE2, MAML2, LUM, BTD, ELF3, PYGM, ST8SIA2, ETV1, TMOD1, ZCCHC12, A2ML1, B3GLCT, BTBD8, NRIP1, LNPEP, KLF4, CDON,
UPP1, ATP1A2, B3GALT5, LGR4, FAR2, USP18, ST3GAL6, TRIML2, CLEC6A, CREB3L1, KIF1A, RARRES2, CDC14B, MEGF9, BDP1, CYP27C1, COL12A1, SYT1, LCK, PCOLCE, HES3, SLC9A9, KDR, DNASE2, ZYG11A,
LPAR1, CORO2A, USP44, GAP43, LRRK1, SPOCK1, KLF8, KLHL14, SYN3, CDCP1, CALN1, PCNX2, ADAMTS6, FKBP7, ENOX1, CADM3, CAPN6, IQGAP2, COL1A2, SDK2, ZNF665, TINAGL1, CC2D2B, GNG2, B4GALT6,
ACTC1, RPRM, ZNF596, ASS1, SLC1A2, CD24, RCBTB2, CACNB2, TBX22, POPDC3, GARIN1B, LOC100288814, NKAIN4, ABR, NEBL, TERF1, ITGA5, SLC2A12, MT1M, GTF2A1L, RND3, RAB3C, CNTNAP5, NIBAN1, CFHR1,
HSPB8, TMEM144, PTCHD1, MTUS1, FHDC1, AKAP7, TES, LDB2, MIRLET7F1, GYPE, PLAUR, PCK2, KCNN2, PTPRO, HPGD, NAALAD2, RTN4RL1, TMEM38B, SLC7A8, CCNG2, RCAN3, CA8, PREX2, TIMP2, SOX2,
TTC39C, TAS2R10, GNG4, IRAK4, GLDC, TET2, NPY5R, CDR1, NOG, TRIP10, CNTN1, RGS4, CPM, FGD4, MAML3, GTF2IRD2B, PAK1, TUBE1, FAM169A, MFSD6, BCL6, SLC7A11, MCTP1, LOC100130691, ADCY1,
GLRA4, SHISA2, PTGS1, CYP4X1, PBX3, FAM163A, MKRN1, DPYSL3, ATP6V0D2, CDC14C, PLPP4, EFNA1, PYROXD1, SERPINE1, ARSI, TMEM88, LHX5, MPPED2, SLC22A23, COTL1, IL10RB, FOLR1, ZNF536, MIR21, TUBB2B,
CFAP221, PRNP, NRCAM, RASGRF2, TESC, COL24A1, DOK4, IFT70B, FIGNL2, SKIL, MYC, FMOD, NLGN4X, NLGN3, ZNF713, TNFRSF11A, HMOX1, GREB1L, TTLL7, HES1, NR4A2, AK5, CMKLR2, ACSF2, IL34,
TESK2, RILPL2, GLB1L3, DLK1, SLC24A3, ESRRG, FBXL20, SEMA4A, FBN3, LPAR3, CNKSR2, F2RL1, ADGRA2, ELMO1, FRMD4B, ABCG1, ARRB1, LHX1, ARMCX4, VGF, C20orf96, CCIN, LRFN2, TGFB2
